Organism: Homo sapiens
Source: Enrichr library LINCS L1000 Chem Pert
Set type: genes differentially expressed after treatment with a drug or compound
Resource: https://clue.io/

Up-regulated or higher (110):
AAK1, ADCK2, ALAS1, ANKRA2, APOE, ARPP19, ATP13A1, ATP6V0E1, BAP1, BAX, BBIP1, BBX, BHMT2, BIRC2, BNIP3, BTN2A2, C11orf71, C1QA, C2CD2L, C2orf68, C6orf62, CA5BP1, CAPG, CAPN9, CAPRIN1,
CCDC144A, CCDC59, CCKBR, CCNA1, CCNB1, CD8B, CDKN1C, CDKN2A, CLASP2, CMA1, COQ8A, CORO1A, CPN2, CPNE6, CUL4B, DICER1, DKC1, DNAH3, DNTTIP2, DRD1, DSG2, DTNA, EIF4B, ELP4, ENDOU,
ERBB3, F7, FBXO24, FERMT2, FRMPD1, FRS2, GADD45A, GALC, GFAP, GHR, GNAI3, GNAQ, GOLGA1, GTF2E2, GTF2H3, H4C4, HAVCR1, HERC6, HES1, HNRNPL, IFT122, IQGAP1, ITGB3, KANSL1L, KAT7,
KHDRBS3, KLHL26, LAMA3, LIMCH1, MAP3K4, MCOLN1, MTF2, NEUROG3, NFKBIA, NOTCH1, NR0B1, NR0B2, NR2F6, NRG1, PLS1, PMPCA, PNLIPRP2, PPIG, PRCP, PROS1, PRY, PTK2B, QTGAL, RETREG2, REX1BD,
SERPINA6, SLC5A6, ST3GAL6, STK10, TAF7L, TEDC2, USP22, WASHC3, ZNF586, ZNF593

Down-regulated or lower (80):
COA1 ADRB3 GINS3 SMNDC1 FKBP1A ZXDB OR10J1 PC HYOU1 NUSAP1 METRN AURKA JUN TPSB2 P2RY13 MYBL2 CDK10 UBE2L6 ZWINT APOC4 NR2E3 ASGR2 ZXDC DAXX DNMT1
ERLIN1 PPP1R17 GABRR2 BEX4 PHC1 ZWILCH PVALB L1CAM KCTD5 PDE4DIP CSPG5 COIL HNRNPA3 MOG ECEL1 CGGBP1 BCKDK LIPA PTPRF CBS ISL1 AVPR1A CLDN7 ARHGEF17 CDKN1C
NIPSNAP1 PVR FAM149B1 TBC1D1 CDHR1 GNB1 RAB27A PFKL TG BRCA2 CETN3 PPIA HFE SFRP1 ARHGAP15 PCM1 DDX23 RFX5 DDX19A C6 TCERG1 EXT1 DDX3X IARS2 HIP1R
GGCX CHL1 H3C8 AKAP13 FBXW10B

Gene set: CPC006 SNUC5 6H-trichostatin a-10.0
